Gene set: CPC006 A549 24H-lonidamine-177.6
Species: Homo sapiens
Database: Enrichr library LINCS L1000 Chem Pert
Set type: genes differentially expressed after treatment with a drug or compound
Resource: https://clue.io/

Up-regulated or higher (47):
ADCY2, ADH5, ADM, AMDHD2, APOE, ARID5A, ASAP3, ATRAID, C5, C6orf47, CA4, CALM1, CARMIL1, CASKIN2, CCDC106, CCDC22, CCL18, CCL25, CDH3, CEP72, CEP83, CFLAR, CGGBP1, CREM, CTBP2,
DBH, DNMT3L, EDEM3, ERAP1, FAM149B1, FGF5, GDI2, HDAC6, HEMK1, HIVEP2, HSD17B11, MNAT1, NOSIP, NPC1, PRKAG2, RAE1, SLC5A6, SNCA, TATDN2, TRIM13, UBQLN2, ZNF287

Down-regulated or lower (121):
- ZC2HC1C (zinc finger C2HC-type containing 1C)
- FKBP1A (FKBP prolyl isomerase 1A)
- C2CD2 (C2 calcium dependent domain containing 2)
- FRAT2 (FRAT regulator of Wnt signaling pathway 2)
- ARHGEF40 (Rho guanine nucleotide exchange factor 40)
- ANXA5 (annexin A5)
- NTRK2 (neurotrophic receptor tyrosine kinase 2)
- ANKRD12 (ankyrin repeat domain 12)
- PRY (PTPN13 like Y-linked)
- HYOU1 (hypoxia up-regulated 1)
- AKR1C1 (aldo-keto reductase family 1 member C1)
- ACTA1 (actin alpha 1, skeletal muscle)
- KAT7 (lysine acetyltransferase 7)
- PAFAH1B3 (platelet activating factor acetylhydrolase 1b catalytic subunit 3)
- ADCY1 (adenylate cyclase 1)
- COL4A6 (collagen type IV alpha 6 chain)
- CES3 (carboxylesterase 3)
- PLEKHH3 (pleckstrin homology, MyTH4 and FERM domain containing H3)
- BAD (BCL2 associated agonist of cell death)
- AMD1 (adenosylmethionine decarboxylase 1)
- CHRNA4 (cholinergic receptor nicotinic alpha 4 subunit)
- GMIP (GEM interacting protein)
- COL5A1 (collagen type V alpha 1 chain)
- FERMT2 (FERM domain containing kindlin 2)
- ATP8B4 (ATPase phospholipid transporting 8B4 (putative))
- SEC63 (SEC63 protein translocation regulator)
- FUBP1 (far upstream element binding protein 1)
- GK (glycerol kinase)
- IKBKE (inhibitor of nuclear factor kappa B kinase subunit epsilon)
- ATP6V1D (ATPase H+ transporting V1 subunit D)
- ATP6V1E1 (ATPase H+ transporting V1 subunit E1)
- ADGRA2 (adhesion G protein-coupled receptor A2)
- JMJD6 (jumonji domain containing 6, arginine demethylase and lysine hydroxylase)
- PIK3R3 (phosphoinositide-3-kinase regulatory subunit 3)
- LAGE3 (L antigen family member 3)
- ARL1 (ARF like GTPase 1)
- MYL9 (myosin light chain 9)
- TIMM17B (translocase of inner mitochondrial membrane 17B)
- AMH (anti-Mullerian hormone)
- RAB31 (RAB31, member RAS oncogene family)
- ADGRE3 (adhesion G protein-coupled receptor E3)
- COPS7B (COP9 signalosome subunit 7B)
- DLX4 (distal-less homeobox 4)
- AXIN1 (axin 1)
- DEGS1 (delta 4-desaturase, sphingolipid 1)
- CDKL3 (cyclin dependent kinase like 3)
- ANKRD2 (ankyrin repeat domain 2)
- APAF1 (apoptotic peptidase activating factor 1)
- EED (embryonic ectoderm development)
- ARHGDIB (Rho GDP dissociation inhibitor beta)
- CD47 (CD47 molecule)
- ASB1 (ankyrin repeat and SOCS box containing 1)
- ATP5MJ (ATP synthase membrane subunit j)
- CENPC (centromere protein C)
- GABRG2 (gamma-aminobutyric acid type A receptor subunit gamma2)
- CDC42EP3 (CDC42 effector protein 3)
- TDRD3 (tudor domain containing 3)
- CDC16 (cell division cycle 16)
- ARMC8 (armadillo repeat containing 8)
- KHDRBS3 (KH RNA binding domain containing, signal transduction associated 3)
- ACTR5 (actin related protein 5)
- NENF (neudesin neurotrophic factor)
- FRAT1 (FRAT regulator of Wnt signaling pathway 1)
- H2AC4 (H2A clustered histone 4)
- CENPA (centromere protein A)
- PTPN21 (protein tyrosine phosphatase non-receptor type 21)
- FOLH1 (folate hydrolase 1)
- ADAM5 (ADAM metallopeptidase domain 5 (pseudogene))
- SACK1E (scaffolding CK1 anchoring protein E)
- H2AC8 (H2A clustered histone 8)
- TFDP1 (transcription factor Dp-1)
- COPS8 (COP9 signalosome subunit 8)
- GPATCH3 (G-patch domain containing 3)
- CD84 (CD84 molecule)
- CETN3 (centrin 3)
- EML3 (EMAP like 3)
- CD86 (CD86 molecule)
- HFE (homeostatic iron regulator)
- STAT5B (signal transducer and activator of transcription 5B)
- BABAM2 (BRISC and BRCA1 A complex member 2)
- ANKRD27 (ankyrin repeat domain 27)
- ADH5 (alcohol dehydrogenase 5 (class III), chi polypeptide)
- DNAJC1 (DnaJ heat shock protein family (Hsp40) member C1)
- APOOL (apolipoprotein O like)
- CLDN11 (claudin 11)
- OR10J1 (olfactory receptor family 10 subfamily J member 1)
- DAXX (death domain associated protein)
- CDKL5 (cyclin dependent kinase like 5)
- GORASP2 (golgi reassembly stacking protein 2)
- GUCY1A2 (guanylate cyclase 1 soluble subunit alpha 2)
- GFI1B (growth factor independent 1B transcriptional repressor)
- ANKRD36BP2 (ankyrin repeat domain 36B pseudogene 2)
- GNAS (GNAS complex locus)
- DUSP3 (dual specificity phosphatase 3)
- FGF18 (fibroblast growth factor 18)
- GNB3 (G protein subunit beta 3)
- PTPRC (protein tyrosine phosphatase receptor type C)
- ELMO1 (engulfment and cell motility 1)
- ACTB (actin beta)
- AMBRA1 (autophagy and beclin 1 regulator 1)
- HROB (homologous recombination factor with OB-fold)
- DDX19A (DEAD-box helicase 19A)
- GABRA5 (gamma-aminobutyric acid type A receptor subunit alpha5)
- GPX7 (glutathione peroxidase 7)
- EGFR (epidermal growth factor receptor)
- LSR (lipolysis stimulated lipoprotein receptor)
- CYP2D6 (cytochrome P450 family 2 subfamily D member 6 (gene/pseudogene))
- HEATR1 (HEAT repeat containing 1)
- FXYD3 (FXYD domain containing ion transport regulator 3)
- DBN1 (drebrin 1)
- ADCK2 (aarF domain containing kinase 2)
- BTN3A1 (butyrophilin subfamily 3 member A1)
- GPRASP3 (G protein-coupled receptor associated sorting protein family member 3)
- APPBP2 (amyloid beta precursor protein binding protein 2)
- PSME2 (proteasome activator subunit 2)
- BCL6 (BCL6 transcription repressor)
- DCAKD (dephospho-CoA kinase domain containing)
- WASF3 (WASP family member 3)
- BOP1 (BOP1 ribosomal biogenesis factor)
- DTNB (dystrobrevin beta)
- CDH18 (cadherin 18)
